# AF-31-RV78_0.1uM

Organism: Homo sapiens
Source: Harmonizome dataset NIBR DRUG-seq U2OS MoA Box Gene Expression Profiles
Set type: drug perturbation
Association: gene-drug perturbation associations by differential expression of gene following drug perturbation
Measurement: gene expression by RNA-seq

Dose=0.1uM, targeting NOS3, PAH, TH, TPH1 (Novartis, 44257)

Increased expression (77):
- APRT (adenine phosphoribosyltransferase)
- ARHGEF39 (Rho guanine nucleotide exchange factor 39)
- TUBB (tubulin beta class I)
- PHPT1 (phosphohistidine phosphatase 1)
- CSNK2B (casein kinase 2 beta)
- RPL37A (ribosomal protein L37a)
- LGALS1 (galectin 1)
- RPS15 (ribosomal protein S15)
- RPS3 (ribosomal protein S3)
- SSR4 (signal sequence receptor subunit 4)
- OST4 (oligosaccharyltransferase complex subunit 4, non-catalytic)
- COX8A (cytochrome c oxidase subunit 8A)
- SMPDL3A (sphingomyelin phosphodiesterase acid like 3A)
- NDUFA11 (NADH:ubiquinone oxidoreductase subunit A11)
- COX6B1 (cytochrome c oxidase subunit 6B1)
- MORF4L2 (mortality factor 4 like 2)
- IFRD2 (interferon related developmental regulator 2)
- BLVRB (biliverdin reductase B)
- NDUFA3 (NADH:ubiquinone oxidoreductase subunit A3)
- GPS1 (G protein pathway suppressor 1)
- POLR2L (RNA polymerase II, I and III subunit L)
- SPATA17 (spermatogenesis associated 17)
- PCOLCE (procollagen C-endopeptidase enhancer)
- EIF5AL1 (eukaryotic translation initiation factor 5A like 1)
- CTSA (cathepsin A)
- PSME2 (proteasome activator subunit 2)
- RPP21 (ribonuclease P subunit p21)
- COX5B (cytochrome c oxidase subunit 5B)
- NDUFB10 (NADH:ubiquinone oxidoreductase subunit B10)
- EXOSC4 (exosome component 4)
- TMEM200A (transmembrane protein 200A)
- ZNF740 (zinc finger protein 740)
- OLFML3 (olfactomedin like 3)
- VKORC1 (vitamin K epoxide reductase complex subunit 1)
- SNRPB (small nuclear ribonucleoprotein polypeptides B and B1)
- DPM3 (dolichyl-phosphate mannosyltransferase subunit 3, regulatory)
- SSNA1 (SS nuclear autoantigen 1)
- CSNK1E (casein kinase 1 epsilon)
- MT1E (metallothionein 1E)
- FAU (FAU ubiquitin like and ribosomal protein S30 fusion)
- RHOG (ras homolog family member G)
- HMGA1 (high mobility group AT-hook 1)
- ISG15 (ISG15 ubiquitin like modifier)
- NDUFA13 (NADH:ubiquinone oxidoreductase subunit A13)
- PSMB6 (proteasome 20S subunit beta 6)
- FKBP2 (FKBP prolyl isomerase 2)
- RPS10-NUDT3 (RPS10-NUDT3 readthrough)
- NOC4L (nucleolar complex associated 4 homolog)
- SCAND1 (SCAN domain containing 1)
- C12orf57 (chromosome 12 open reading frame 57)
- TBCB (tubulin folding cofactor B)
- TRMT112 (tRNA methyltransferase activator subunit 11-2)
- NME1 (NME/NM23 nucleoside diphosphate kinase 1)
- SEC61A1 (SEC61 translocon subunit alpha 1)
- GSTP1 (glutathione S-transferase pi 1)
- PRR11 (proline rich 11)
- TIMP1 (TIMP metallopeptidase inhibitor 1)
- UBC (ubiquitin C)
- UBE2Z (ubiquitin conjugating enzyme E2 Z)
- ALOX12B (arachidonate 12-lipoxygenase, 12R type)
- PLEC (plectin)
- SOX9 (SRY-box transcription factor 9)
- NPLOC4 (NPL4 homolog, ubiquitin recognition factor)
- HSD17B11 (hydroxysteroid 17-beta dehydrogenase 11)
- GALE (UDP-galactose-4-epimerase)
- CCNI (cyclin I)
- MCRS1 (microspherule protein 1)
- TMEM147 (transmembrane protein 147)
- AXL (AXL receptor tyrosine kinase)
- ZNRD2 (zinc ribbon domain containing 2)
- IGFL1 (IGF like family member 1)
- MFAP2 (microfibril associated protein 2)
- CIAO2B (cytosolic iron-sulfur assembly component 2B)
- ELOVL1 (ELOVL fatty acid elongase 1)
- NDUFV3 (NADH:ubiquinone oxidoreductase subunit V3)
- TMEM9 (transmembrane protein 9)
- RPL18 (ribosomal protein L18)

Decreased expression (69):
- TAF9 (TATA-box binding protein associated factor 9)
- YME1L1 (YME1 like 1 ATPase)
- RBM3 (RNA binding motif protein 3)
- TARDBP (TAR DNA binding protein)
- ACTG1 (actin gamma 1)
- GTF3A (general transcription factor IIIA)
- HNRNPAB (heterogeneous nuclear ribonucleoprotein A/B)
- MTCH1 (mitochondrial carrier 1)
- DHRS2 (dehydrogenase/reductase 2)
- LRRC37B (leucine rich repeat containing 37B)
- ANXA5 (annexin A5)
- ARPC2 (actin related protein 2/3 complex subunit 2)
- EIF3I (eukaryotic translation initiation factor 3 subunit I)
- MCM3 (minichromosome maintenance complex component 3)
- HNRNPF (heterogeneous nuclear ribonucleoprotein F)
- SCPEP1 (serine carboxypeptidase 1)
- KIAA0319L (KIAA0319 like)
- CDK4 (cyclin dependent kinase 4)
- RPL3 (ribosomal protein L3)
- RPL27A (ribosomal protein L27a)
- RSL24D1 (ribosomal L24 domain containing 1)
- ILF3 (interleukin enhancer binding factor 3)
- POLR2B (RNA polymerase II subunit B)
- EIF3B (eukaryotic translation initiation factor 3 subunit B)
- EIF4G2 (eukaryotic translation initiation factor 4 gamma 2)
- TPM1 (tropomyosin 1)
- WWC1 (WW and C2 domain containing 1)
- SLC4A11 (solute carrier family 4 member 11)
- PBK (PDZ binding kinase)
- RAB5IF (RAB5 interacting factor)
- RPL7 (ribosomal protein L7)
- ELAVL1 (ELAV like RNA binding protein 1)
- BRD8 (bromodomain containing 8)
- MED28 (mediator complex subunit 28)
- FSTL1 (follistatin like 1)
- MAGEA4 (MAGE family member A4)
- LARS2 (leucyl-tRNA synthetase 2, mitochondrial)
- CALM2 (calmodulin 2)
- GLRX5 (glutaredoxin 5)
- VPS72 (vacuolar protein sorting 72 homolog)
- AFG3L2 (AFG3 like matrix AAA peptidase subunit 2)
- RPS23 (ribosomal protein S23)
- RNF34 (ring finger protein 34)
- SUMO2 (small ubiquitin like modifier 2)
- HNRNPD (heterogeneous nuclear ribonucleoprotein D)
- RPS27A (ribosomal protein S27a)
- RPS20 (ribosomal protein S20)
- TPT1 (tumor protein, translationally-controlled 1)
- HNRNPM (heterogeneous nuclear ribonucleoprotein M)
- DCAF12 (DDB1 and CUL4 associated factor 12)
- ZSCAN29 (zinc finger and SCAN domain containing 29)
- GNAS (GNAS complex locus)
- TOP2B (DNA topoisomerase II beta)
- DAB2 (DAB adaptor protein 2)
- EEF1E1 (eukaryotic translation elongation factor 1 epsilon 1)
- CPNE3 (copine 3)
- POLA2 (DNA polymerase alpha 2, accessory subunit)
- ADAT3 (adenosine deaminase tRNA specific 3)
- TAF7 (TATA-box binding protein associated factor 7)
- PDZD4 (PDZ domain containing 4)
- PTMA (prothymosin alpha)
- P4HA2 (prolyl 4-hydroxylase subunit alpha 2)
- PITPNA (phosphatidylinositol transfer protein alpha)
- FUCA2 (alpha-L-fucosidase 2)
- DEPP1 (DEPP autophagy regulator 1)
- NLRP2B (NLR family pyrin domain containing 2B)
- UBQLN1 (ubiquilin 1)
- GTF2IRD2B (GTF2I repeat domain containing 2B)
- SRFBP1 (serum response factor binding protein 1)

Link: https://pubchem.ncbi.nlm.nih.gov/compound/44257
